# P4HB

Organism: Homo sapiens
Source: Harmonizome dataset LINCS L1000 CMAP CRISPR Knockout Consensus Signatures
Set type: gene perturbation
Association: gene-gene associations by differential expression of gene A following perturbation of gene B
Measurement: gene expression by L1000 assay

prolyl 4-hydroxylase, beta polypeptide. This gene encodes the beta subunit of prolyl 4-hydroxylase, a highly abundant multifunctional enzyme that belongs to the protein disulfide isomerase family. When present as a tetramer consisting of two alpha and two beta subunits, this enzyme is involved in hydroxylation of prolyl residues in preprocollagen. This enzyme is also a disulfide isomerase containing two thioredoxin domains that catalyze the formation, breakage and rearrangement of disulfide bonds. Other known functions include its ability to act as a chaperone that inhibits aggregation of misfolded proteins in a concentration-dependent manner, its ability to bind thyroid hormone, its role in both the influx and efflux of S-nitrosothiol-bound nitric oxide, and its function as a subunit of the microsomal triglyceride transfer protein complex. [provided by RefSeq, Jul 2008] (NCBI Entrez Gene Database, 5034)

Increased expression (249):
IFI44L, EIF1AY, KDM5D, SLC26A2, ZBTB18, IFIT1, HERC6, CD320, GLS, CHI3L1, NIBAN1, SFRP1, MAGEA3, RSAD2, RERE, PHACTR2, MET, MX1, BMI1, MCOLN1, SLC39A6, CXCL14, TMED5, GRIA2, TXNIP,
COL4A5, ATP13A3, SLC30A1, CADM1, LGALS3BP, CEP170, DDX3Y, OAS1, SMAD7, KIF5B, ARID4B, MAP1B, DDX60, GNG11, PDGFC, ZIC1, SKP2, ZNF148, IFI6, NECTIN3, GBP1, KMT5B, HAT1, NFIB, POSTN,
IL7R, CPB1, TMEM106B, NOTCH2, TXNDC9, ZBTB38, TYMP, ITM2A, HERC5, CFB, SUB1, TLE2, MAD2L1, CD2, CCL4, NUMA1, PCP4, IFI44, XAF1, FOLR1, MICAL2, MAML1, SLC19A2, NBPF10, HCP5,
IRF9, ZBTB16, TBC1D9B, DEGS1, CXCL13, GGH, SCARB2, WT1, SYNM, MFHAS1, BTBD3, ZNF91, CTPS1, PIK3R1, SFTPB, CDH2, ADNP, NCKAP1, HACD1, C4BPA, SEMA3C, PHYH, TGOLN2, ADAMTS1, SLC25A13,
OAS2, NPY1R, TDO2, TRIO, ELF5, CDK19, SACS, USP1, SPTAN1, RAP2A, ADGRA3, NCOA2, WIPF1, STAM, AZF1, BCL7B, GOLIM4, NUP133, ISG15, DHX29, SENP6, CACNA2D2, NR2F1, IFIT5, ABL1,
UPF3A, LMO3, EIF4G1, DDR2, TOR1AIP1, PCDH9, SPDL1, RBM15, SOCS5, LRP12, PTN, TGFBR2, ZMPSTE24, GIMAP5, RELB, KAT2B, STK25, SLC46A3, CDK17, MLLT11, IPO5, HSPA14, PTP4A3, TMT1A, ADARB1,
DCLK1, CPM, KANK1, STAG2, INPPL1, SLIT2, KLHL23, LAMP3, PHC2, S100A2, IFITM1, CCL8, FCGR2B, MARCHF6, INSIG1, TRAPPC3, TBC1D9, IGHMBP2, DYRK3, DNMT1, STEAP3, STAT1, LAPTM4B, PHTF2, TPSAB1,
KCND3, USP47, TCERG1, TMEM109, TUT7, LUM, ELOVL5, SKIC3, TLR4, PRF1, SUV39H1, SMC2, MPDZ, CREB1, HMGN3, C1QB, DCBLD2, TRIM22, SYNE1, ATMIN, IPO9, LRIG1, SRSF11, FAAH, PPFIA1,
FUT8, IL2RB, RPS6KA5, CHST2, BCHE, APPBP2, AGT, CD151, STK26, MRPS30, TSFM, NEDD4, TOP2B, APBA2, DYNLL1, NAV2, IL13RA2, SACM1L, MFGE8, MAGEA12, DYNC1LI2, WWC3, BAZ2B, LBH, CLPX,
MBNL1, SOCS3, PPFIA4, CYP2B6, KANK2, PLCB3, LEPROTL1, GEM, GALNT2, GLRX2, CPVL, CITED1, SLC35D1, ZMIZ1, MCTP2, MGAT2, DVL1, FBLN1, SCG5, AIFM1, ECHDC1, RNF144A, PGGHG, ELN

Decreased expression (250):
CA2, RGCC, KRT19, CDC42, S100A10, CAMK2N1, CSTA, PAPSS2, PEG3, XIC, ACTA2, RAB25, GRB7, NPIPB3, GUCY2C, YBX3, SCGB2A1, EEF1A2, NDN, SMAD3, SLC25A6, S100P, FN1, GJA1, EIF2S3,
BAMBI, CLEC11A, SPINT2, S100A14, CLDN7, SCNN1A, PITX1, CRABP2, RAB11FIP1, DNAJC15, KLK10, AHCY, ANXA2P2, SST, SMC1A, VAMP8, ANXA6, H1-10, AHNAK, AKR1B10, SLC2A5, BAX, LGALS4, SERPINB1, DEFB1,
HMGA1, DLST, S100A7, GSTZ1, IMPDH2, PLIN3, PLLP, CRYBG1, ADM, RXYLT1, ANXA2, PDE4B, CASP7, ADGRG6, CLDN10, LGALS13, SPINT1, RPL14, AGR2, INAVA, SERPINB2, FLNA, CFD, FERMT1, RFNG,
RPS14P3, SERPINB9, CST1, KRT13, PYCARD, OXA1L, ADIRF, PXDN, SH3YL1, BAALC, HTRA1, CLDN8, ATF4, PHLDA1, JPT1, DEPP1, ELANE, OLFML3, THBS1, ITM2C, KLF6, ABLIM1, ID3, FSCN1, EPCAM,
COPS7A, GPX2, CST6, F2RL1, SKIC8, PLK1, FA2H, SPINK1, SPON1, ATF3, CYB5R2, AP1S1, EZR, PCK1, TM4SF4, DKK1, EEF1D, U2AF1, NLRP2, CYB5A, NR4A2, C14orf132, HOXB7, ESRP1, FXYD3,
DMAC2L, ACAA1, TUBB2A, GSDMB, IRF8, CD9, APH1A, SERPINB6, DDIT4, ATP5MC2, EPRS1, CILP, HEBP2, DERA, BIK, HSD11B2, SLC18A1, IL10RB, LCN2, MBOAT7, MAB21L2, CCNB1IP1, HOXC6, KLK8, RAB5C,
RPS9, RHOA, SCGB2A2, GDF15, KDM6A, ETFB, PUF60, SCPEP1, SRPX2, RIMBP2, GABRP, IGFBP2, KRT23, CHST15, COX7A2L, NEBL, GCNT3, LITAF, MYRF, SCGB1D2, GRAMD1C, HAUS4, CEACAM6, SNHG32, HNRNPA0,
MS4A3, PCSK1N, AKR1A1, CALML5, H1-2, SH3TC1, EIF3K, HMGN1, MRPS16, CRIP1, MPO, AMZ2, ARNT2, DNAJC7, FGFR3, FLNB, FXYD2, GATD3, ARSL, PGAM1, ASRGL1, SET, TRIAP1, EEF1B2, TP53I3,
LOXL2, CDH1, TSPAN8, FABP4, GULP1, SMAGP, PRPF4, CEACAM1, LTA4H, ENPP2, SLC25A5, SLC25A3, COLEC11, CD200, SERPINB5, TNNT1, SNCAIP, HIGD2A, EDN3, NPM3, COG7, EMX2, LASP1, EPS8L1, LIAS,
DDX42, BZW2, MRPL18, GALNT6, C1orf54, SDC1, RHOC, RSL1D1, MME, NOTCH1, GUSBP3, ERVMER34-1, MAOB, NPTX2, PLEKHJ1, RNASE2, PRKCA, CYB561, CIAO3, CTNND1, TPM2, CLCA4, LRRC37A3, TAGLN2, EIF3D

Link: https://ncbi.nlm.nih.gov/gene/5034
